Silenced gene: IGLON5
Species: Homo sapiens
Database: CM4AI KOLF21J CRISPRi Gene Perturbation Atlas, Harmonizome

Up-regulated genes (184):
RDH8, CD163, DMRTC1B, SRPRB, GFRA4, NOL9, VTN, CEP85L, PCDHB7, PAGE4, NOM1, C8orf48, GP1BB, DOK2, EXOC1L, SSR3, PF4, FNDC9, TRARG1, CCL17, ZC3H11D, TRIM67, GAL3ST2, CFAP126, OR2J2,
OSR1, ARID4A, ZIC4, RSPO3, GPR26, UGT1A8, DCHS2, FCN1, ISLR, FAM180A, SOWAHA, CFAP107, CAMK2N1, SPINK9, LCNL1, PCDHB6, ENTPD8, TRA2A, BUB1B-PAK6, XCL1, CCDC81, NLRP14, DSPP, CCDC166, HRG,
CTRC, WDR36, HLX, IRX4, KRTAP5-10, LHFPL7, IFNK, GRM8, IRF5, RBBP8NL, SIVA1, IHH, APOBEC1, PLET1, MAPK4, SMIM5, GNAT1, UQCR10, OR13G1, TGM4, KCNV1, SLC32A1, GIMAP4, PRPH, CCDC182,
LYNX1, DRC7, ASTL, DNMT3L, NRSN1, GFI1, EXPH5, NPIPA8, TIGIT, BDKRB1, PIGT, WNT11, MBOAT4, RPS2, EDN2, RAB11FIP5, CXCR4, PTBP1, HNF4A, HSPA14, ZNF136, KLF2, ZSCAN10, SLC4A1, SPATS1,
ANXA3, ANKRD55, SLC35A3, INSRR, DENND5A, CHRM4, GPX5, HBA2, POU4F1, SIRPD, EPO, CHCHD10, ANKRD2, JUND, GRP, FGF3, CDSN, LTF, ABCB11, SULT1A4, GJD2, FOXS1, SPI1, OTUD6A, FNDC4,
C1orf232, RPE65, SRSF7, OR10G7, STEAP2, RGS13, SLC19A3, IL2RA, EIF4E1B, OR51I2, FZD8, ACTA1, GALNTL5, GPRASP3, ADAT3, IL37, PLIN1, TMEM63A, LPO, TUBA1C, NR2F1, LY6K, HERPUD1, C6orf15, MAEL,
CEACAM16, RS1, SLC38A11, TRPV6, PNMA6E, VWA3B, MRPS16, TMEM191B, PGGHG, ZBTB22, CACNB3, TPPP3, PIWIL1, TRIM31, CYBB, CLDN15, RFX6, PITX2, CERKL, BEST3, ALDH3B2, CCR6, C8orf74, WNT10B, HTD2,
TTLL8, TBP, TMEM126A, OR2J1, LEMD2, MIP, ZSCAN4, FGD2, BMP3
